Gene list: CPC014 HCC515 6H-t5212475-10.0
Species: Homo sapiens
Database: Enrichr library LINCS L1000 Chem Pert
Set type: genes differentially expressed after treatment with a drug or compound
Resource: https://clue.io/

Up-regulated or higher (109):
CLASP2, NEU2, LAP3, CD44, PPP2R5B, PTK2B, GTF2H3, DDX31, FOXC2, JUN, ITGA2B, FBXL12, TBC1D1, SHTN1, MTF1, DDB1, ARL6IP1, MEIS3P1, HTATSF1, LAMB3, NPTN, DTL, DPM2, DGCR11, PCLAF,
CCL25, PTGDR, NREP, NCK2, CPD, MPP3, HNF4G, ELP4, MAP2K2, PHGDH, NPTX1, PLCE1, CPA2, HSPH1, DICER1, DVL1, HNRNPA3, PPP3CB, MAP7D1, DSG2, ADARB1, GLP2R, TFPI, ILK, DNAJC6,
TRIM13, PPP2R5C, SFI1, INTS9, NCR3, UBE3B, NOX4, C5, CDC14A, UTP14A, CEP76, HOMER2, OSM, FRS2, CSF2RA, CORO1A, HSP90B1, EOLA1, EZH1, IFT81, KCNA10, SPOCK1, IGHM, AK2, PSMA2,
PGRMC1, SUB1, ATOSB, NBR1, HAUS5, BSPRY, HLF, CD163, NPHP4, HAVCR1, CASP6, INF2, BHMT, GRN, ADCYAP1, KDM3A, PLPBP, ZBTB3, CEP72, GNB5, PTPN22, GNG13, NOTCH1, ZNF586, CCKAR,
CRBN, COPZ2, DMP1, TLCD3A, DTNA, ABI3BP, MELK, ARHGEF3, MTMR7

Down-regulated or lower (85):
- ABCC3 (ATP binding cassette subfamily C member 3)
- ADCY2 (adenylate cyclase 2)
- ADM (adrenomedullin)
- AFM (afamin)
- AKTIP (AKT interacting protein)
- ALDH9A1 (aldehyde dehydrogenase 9 family member A1)
- ALDOA (aldolase, fructose-bisphosphate A)
- ALOX5AP (arachidonate 5-lipoxygenase activating protein)
- ANAPC5 (anaphase promoting complex subunit 5)
- ARHGAP15 (Rho GTPase activating protein 15)
- ARHGAP25 (Rho GTPase activating protein 25)
- ARHGAP33 (Rho GTPase activating protein 33)
- ARID5B (AT-rich interaction domain 5B)
- ARMH3 (armadillo like helical domain containing 3)
- ARPC2 (actin related protein 2/3 complex subunit 2)
- ASMT (acetylserotonin O-methyltransferase)
- ASPH (aspartate beta-hydroxylase)
- ATXN7L1 (ataxin 7 like 1)
- AURKA (aurora kinase A)
- B4GALT1 (beta-1,4-galactosyltransferase 1)
- BAD (BCL2 associated agonist of cell death)
- BAIAP3 (BAI1 associated protein 3)
- BEND5 (BEN domain containing 5)
- BHLHE41 (basic helix-loop-helix family member e41)
- BLNK (B cell linker)
- BLOC1S1 (biogenesis of lysosomal organelles complex 1 subunit 1)
- BNIP3L (BCL2 interacting protein 3 like)
- BTC (betacellulin)
- CA4 (carbonic anhydrase 4)
- CACNB1 (calcium voltage-gated channel auxiliary subunit beta 1)
- CASP10 (caspase 10)
- CCL4 (C-C motif chemokine ligand 4)
- CCN2 (cellular communication network factor 2)
- CD33 (CD33 molecule)
- CD8B (CD8 subunit beta)
- CDC14B (cell division cycle 14B)
- CDKN1C (cyclin dependent kinase inhibitor 1C)
- CHD3 (chromodomain helicase DNA binding protein 3)
- CHN2 (chimerin 2)
- CIITA (class II major histocompatibility complex transactivator)
- CLEC1B (C-type lectin domain family 1 member B)
- CLEC7A (C-type lectin domain containing 7A)
- CLOCK (clock circadian regulator)
- CPNE6 (copine 6)
- CRB1 (crumbs cell polarity complex component 1)
- CYP3A43 (cytochrome P450 family 3 subfamily A member 43)
- DAXX (death domain associated protein)
- DHRS9 (dehydrogenase/reductase 9)
- DHX29 (DExH-box helicase 29)
- DTNB (dystrobrevin beta)
- EHMT1 (euchromatic histone lysine methyltransferase 1)
- EIF2B3 (eukaryotic translation initiation factor 2B subunit gamma)
- ELP5 (elongator acetyltransferase complex subunit 5)
- ESS2 (ess-2 spliceosome associated protein)
- FERMT2 (FERM domain containing kindlin 2)
- FHL2 (four and a half LIM domains 2)
- FOXG1 (forkhead box G1)
- FOXK2 (forkhead box K2)
- GATA3 (GATA binding protein 3)
- GFPT1 (glutamine--fructose-6-phosphate transaminase 1)
- GGA1 (golgi associated, gamma adaptin ear containing, ARF binding protein 1)
- GNB1 (G protein subunit beta 1)
- GTF2E2 (general transcription factor IIE subunit 2)
- HBB (hemoglobin subunit beta)
- HCN2 (hyperpolarization activated cyclic nucleotide gated potassium and sodium channel 2)
- HDAC6 (histone deacetylase 6)
- HESX1 (HESX homeobox 1)
- IFNA2 (interferon alpha 2)
- INPP1 (inositol polyphosphate-1-phosphatase)
- IPO13 (importin 13)
- KDELR2 (KDEL endoplasmic reticulum protein retention receptor 2)
- KDSR (3-ketodihydrosphingosine reductase)
- MVB12B (multivesicular body subunit 12B)
- NFIB (nuclear factor I B)
- NIPSNAP1 (nipsnap homolog 1)
- NRIP3 (nuclear receptor interacting protein 3)
- PCM1 (pericentriolar material 1)
- PIK3R4 (phosphoinositide-3-kinase regulatory subunit 4)
- PLEKHH3 (pleckstrin homology, MyTH4 and FERM domain containing H3)
- RASA1 (RAS p21 protein activator 1)
- RETREG2 (reticulophagy regulator family member 2)
- RRN3 (RNA polymerase I transcription factor RRN3)
- SMNDC1 (survival motor neuron domain containing 1)
- STAT5B (signal transducer and activator of transcription 5B)
- TMCO1 (transmembrane and coiled-coil domains 1)
